Organism: Mus musculus
Source: Enrichr library RNAseq Automatic GEO Signatures Mouse
Set type: genes differentially expressed between conditions of a GEO RNA-seq study

Up-regulated or higher (250):
Ifi47, Sema4a, Iigp1c, Susd2, Osbpl3, Abcc5, Rnf213, Zfp811, Smcr8, Gyg1, Draxin, Cybb, Nlrc5, Ms4a6c, H2-T22, Ntng2, Slc31a1, Clec4n, Ifit1, Irak3, Kif3c, Smpdl3b, Ms4a4c, Ifi205, Ighm,
Ciita, Il18bp, Gpr18, Slc13a3, Gpr31b, Cep83, Serp1, Igtp, Gm5970, Fcgr4, Tap1, Fhl3, H2-Aa, Gbe1, Phf11d, Tnfsf13b, Zc3h12c, Slamf8, Batf2, Cd38, Lrrc4, Fgl2, Samhd1, Tuba4a, Mdm2,
Kcna3, Pim1, Gbp7, 4933430I17Rik, Txn1, Isg15, Cflar, Slx4ip, Sod2, Unc93a, Itgal, Nfkbib, Psma5, Il15ra, Fas, Inpp5b, Trpm4, Tuba1c, Pals2, Rassf4, Gas7, Xkr8, Clec2d, Pkp4, A930003A15Rik,
Serpinb9, Jdp2, Bbln, Ncoa7, Zc3h12a, Gm12250, BC023105, Cxcl10, Slfn2, Socs1, Acp5, Sdc3, Usb1, C3, Radx, Rab43, Mthfr, Clec4a3, Mllt6, Psmb5, Nfkbia, Gbp6, Oasl1, Gbp3, Clec4a1,
Creb5, Noc4l, H2-Q4, Gm5796, Slc7a2, Tspan3, Cd69, Coxfa4l3, Fpr2, Mecr, Cox7b, Gvin4, Gbp5, 1110038F14Rik, Birc3, Olr1, Pik3ap1, Vasp, Pwp1, N4bp1, Procr, H2-Eb1, Slc43a3, Ifit2, Ehd1,
Psma2, Ikbke, Tmem132a, Siah2, Por, Mfap3l, Slamf7, Ppfia3, Gm4841, Cxcl9, Rnf19b, Bahd1, Ccdc25, Prdx1, Psma6, Glrx, H2-Q7, Ly6i, Gbp4, Jak2, Helz2, Slfn5, Fpr1, Tgtp2, Wfdc17,
Eaf1, Ifi206, Rsad2, Cxcl2, Fbxw17, Clec4e, Ccl5, Parp11, Slc7a11, Acp3, Casp4, Gfi1b, Cxcl13, Mtmr14, Acod1, C4b, Dram1, Zbp1, Rab20, Pml, Gm12185, Sez6l2, Pde4b, Cfb, Zmynd15,
Ptprm, Ppp1r15b, Slc25a22, Irgm1, Vti1a, Clic5, Rapgef2, Bltp1, Il12rb1, Gvin1, Ms4a6d, Pgap2, Gbp10, H2-Q6, Ppfibp2, Gvin3, Acsl1, Marco, St3gal1, Gm10053, Cycs, Cd274, Unc93a2, Aoah, Rmdn3, Dusp4,
Rab10, Tmem67, Plxnd1, Tnfaip2, Ifi211, Batf, Cd74, Lcn2, Bak1, Tlnrd1, Irf1, Cd40, Cebpb, Rhoq, Il1rn, Il1a, Lst1, Rnf24, Ly6c2, Zbtb5, Kitl, Vnn3, Ttll2, Slc25a12, H2-Q5,
Iigp1, Lacc1, Hk3, Prdx5, Siglece, Gbp2, Slc11a2, Nampt, Parp14, H2-M2, Nod1, Calhm6, Prdx6, Stxbp3, Tgfbi, Cd300e, Lmo4, Slc6a19, Tspo, Tnf, Plaat3, Mxd1, Tpst1, Pim2

Down-regulated or lower (250):
Abcg2, Abi3, Adamts10, Adarb1, Adss1, Ak1, Alox5, Ank, Aplp2, Arhgef40, Arl4c, Arl5b, Arsb, Arvcf, Asap1, Atosa, Atp13a3, Bhlhe40, Bin2, Bmf, Bri3bp, C5ar2, Camkk2, Capn3, Castor1,
Cbfa2t3, Ccng2, Ccpg1, Ccr5, Cd164, Cd24a, Cd300lb, Cd34, Cd9, Cfh, Chn2, Chst10, Chst15, Chst2, Cmah, Cnga2, Colec12, Creb3l2, Cryz, Csad, Csnk1g2, Ctsl, Cxcr4, Cxxc5, Cyp51,
Dbp, Dgkd, Dkk2, Dnajb13, Dock9, Dpy19l1, Dusp3, Dusp6, Dusp7, Eef2k, Efr3b, Egln3, Egr2, Eid1, Endod1, Ephx1, Ets1, Fam3c, Fam91a1, Fcrl2, Fdft1, Fgf2, Fkbp7, Flt1, Fndc10,
FUT10, Fzd4, Gab1, Galc, Garre1, Gas6, Gcnt2, Glt8d1, Glul, Gng10, Golm1, Gpc2, Gpcpd1, Gpr162, Gpr183, Gpr34, H1f0, H1f2, Hacd4, Hadh, Havcr2, Hfe, Hmgcs1, Hmgn2, Hpgd,
Htra3, Idi1, Ifi27, Ifngr1, Il1rl1, Il1rl2, Il6st, Irs2, Itga6, Itgax, Itgb3, Itgb5, Ivns1abp, Jag2, Jmy, Jup, Kcnh2, Kcnk9, Kcnma1, Kdm2b, Klhl23, Klhl25, Klrb1c, Kmt5b, Lag3,
Ldlrad3, Lmnb1, Lpin1, Lrp1, Lrrc27, Lsp1, Man2a2, Map1lc3a, Matk, Mcrip1, Megf9, Mical1, Mical3, Mid1ip1, Mlxipl, Mmd, Mrc1, Mrc2, Mxd4, Nav1, Nav3, Nedd9, Nfatc1, Npas4, Nr1d2,
Nrp1, P2ry12, P2ry13, P3h3, Padi2, Pald1, Pdcd4, Pdk2, Pear1, Per3, Pianp, Pink1, Plau, Plcg1, Plekhg5, Pmepa1, Postn, Ppp1r3b, Prkag2, Psat1, Ptgs1, Ptms, Pxdc1, Rab11fip4, Rai1,
Rasa3, Rasgrp3, Rcan1, Rcbtb2, Rell1, Rgs2, Rhob, Rin2, Rnase4, Rnf122, Rnf150, Rtn4rl1, Runx2, S1pr1, Sc5d, Scarb1, Scd2, Sema6c, Serpine2, Sgms1, Sidt2, Slc38a1, Slc44a2, Slco2b1, Smad7,
Sox4, Sparc, Spint1, Sqle, Srebf2, St6gal1, Suclg2, Sulf2, Synj2, Tal1, Tbc1d16, Tcf24, Tcim, Tcn2, Tcp11l2, Tfdp2, Timp2, Tjp2, Tle3, Tm7sf3, Tmem119, Tmem176b, Tmem18, Tmem198b, Tmem65,
Tnfrsf23, Trf, Trim47, Tsc22d3, Tspan14, Ttc28, Ttc9, Tut4, Ulk1, Ulk2, Unc13a, Usp2, Vkorc1, Vsir, Wdr45, Wwp1, Xylt1, Ypel2, Zfhx3, Zfp36l2, Zfp652, Zfpm1, Zfyve21, Zfyve9, Zswim6

Gene set: Effect Tlr2 Ifn-Induced Microglia GSE109297 3
Study: GSE109297
